Set: AC-49-ZR23_0.01uM
Species: Homo sapiens
Database: Harmonizome dataset NIBR DRUG-seq U2OS MoA Box Gene Expression Profiles
Description: Dose=0.01uM, SB 206553, 5-HT2C Antagonists;5-HT1A Receptor Partial Agonists;5-HT2B Antagonists targeting HTR1A, HTR2B, HTR2C (Novartis, 5163)
Link: https://pubchem.ncbi.nlm.nih.gov/compound/5163
Set type: drug perturbation
Association: gene-drug perturbation associations by differential expression of gene following drug perturbation
Measurement: gene expression by RNA-seq

Increased expression (27):
- SNRPD2 (small nuclear ribonucleoprotein D2 polypeptide)
- TRMT112 (tRNA methyltransferase activator subunit 11-2)
- RPS18 (ribosomal protein S18)
- C19orf33 (chromosome 19 open reading frame 33)
- KRT18 (keratin 18)
- GLS2 (glutaminase 2)
- ELOB (elongin B)
- SH3BGRL3 (SH3 domain binding glutamate rich protein like 3)
- PPDPF (pancreatic progenitor cell differentiation and proliferation factor)
- MT2A (metallothionein 2A)
- ECI1 (enoyl-CoA delta isomerase 1)
- RPS2 (ribosomal protein S2)
- TIMM8B (translocase of inner mitochondrial membrane 8 homolog B)
- RPS16 (ribosomal protein S16)
- MYL2 (myosin light chain 2)
- IFI27L2 (interferon alpha inducible protein 27 like 2)
- TNFRSF12A (TNF receptor superfamily member 12A)
- YBX3 (Y-box binding protein 3)
- SNU13 (small nuclear ribonucleoprotein 13)
- RPL37A (ribosomal protein L37a)
- BLVRB (biliverdin reductase B)
- TPM2 (tropomyosin 2)
- MYL6B (myosin light chain 6B)
- CDC20 (cell division cycle 20)
- HRNR (hornerin)
- RACK1 (receptor for activated C kinase 1)
- MYL6 (myosin light chain 6)

Decreased expression (16):
- TMSB4X (thymosin beta 4 X-linked)
- SCD (stearoyl-CoA desaturase)
- RPS3 (ribosomal protein S3)
- TPM1 (tropomyosin 1)
- CXCL14 (C-X-C motif chemokine ligand 14)
- RRM2 (ribonucleotide reductase regulatory subunit M2)
- SMIM29 (small integral membrane protein 29)
- RPL34 (ribosomal protein L34)
- RPS4X (ribosomal protein S4 X-linked)
- NPC2 (NPC intracellular cholesterol transporter 2)
- CALM2 (calmodulin 2)
- GSN (gelsolin)
- CUTA (cutA divalent cation tolerance homolog)
- RBP1 (retinol binding protein 1)
- STMN1 (stathmin 1)
- C12orf57 (chromosome 12 open reading frame 57)
